Screen: Response to ferroptosis inducing chemical in 786-O, ML-210 5 µM
Species: Homo sapiens
Database: BioGRID ORCS
Description: KO of hit genes with negative log -fold scores resulted in increased sensitivity to the ferroptosis inducing ML-210, KO of hit genes with a positive log-fold score resulted in increased resistance to ferroptosis inducing ML-210
Cells: 786-O (Renal Cell Carcinoma Cell Line)
Setup: Drug Exposure, 6 Days, ML-210 5 µM
Phenotype: response to chemicals
Library: Brunello (human) (CRISPRn, knockout, Cas9)
Format: Pool, positive and negative selection
Genes scored: 23972
Analysis: Log2 Fold Change (L2FC)
Hit criterion: Score.2 (p-Value) > 1.3
Study: Zou Y (2019), PMID 30962421

Hits (2049):
ACSL4 TMEM164 AGPAT3 KEAP1 PSMD4 POR 107984298 TXNDC17 RBMY2HP PPIAP23 PPIAP16 LOC105370314 PPIAP62 PPIAP7 LOC100129144 LOC105373759 EP300 AGPS FAR1 LOC107987115 ARL2BPP7 ARL2BPP9 RETSAT GNPAT 105372707
PIPSL PEX19 SMG7 PEX7 CDC50A PEX2 TFRC TADA2B FOSL1 SELENOI MED12 MIX23P1 EIF1P7 INTS15 SMG9 FIMP1 LOC401478 FAM86B2-DT LOC105375683 LOC101927164 LOC105375686 LOC105375762 LOC105378658 LOC105376830 LINC02840
LOC343052 LINC02713 LINC-PINT LOC105377867 LINC00582 LOC105375723 MIR2113HG LOC105372564 LINC03229 LINC02047 RORA-AS5 FAM95B1 LOC105378021 SLC2A1-DT LINC01885 LOC102723427 LINC01886 ACE2-DT RABGAP1L-AS1 LOC105370763 ENPP7P6 LINC02778 ENPP7P1 LINC02498 LINC01221
PDCD6IPP2 LOC107987452 ADAMTS9-AS2 LOC105374493 LOC100420928 LINC01060 PI4KAP2 ALOX15P1 PI4KAP1 LOC729732 LINC03099 PRKG2-AS1 LOC101929485 LOC107984608 LOC105375149 OTOAP1 LOC107985641 LOC107987061 CIBAR1P2 LOC101928046 DDX11-AS1 SGO1-AS1 LOC107986770 BTG1-DT 107986771
LOC105374040 LOC105377941 LOC107987347 LOC105370222 CASC9 AGTPBP1 LOC105378641 LOC102724058 LOC107985342 LOC105371684 AK6P2 ZNF497-AS1 105375254 LINC01088 LOC105371307 LOC105379829 LINC02086 SMIM31 LINC01349 LOC107986821 LROMI1 LRRC53 C17orf114 LOC107984132 107984023
LOC105372962 LOC105370729 PAXBP1-AS1 ANKRD36C CNTN4-AS2 ITFG2-AS1 LOC105371729 LOC105378492 LOC101929400 101926886 MAFA-AS1 107986929 105375492 LINC02130 LINC02515 UNKL-AS1 LINC03110 LOC105369325 LOC105379167 LOC101930071 LINC02741 LOC105374441 LOC105370991 ACSS3-AS1 LOC107984390
LOC105377481 BEAN1-AS1 LOC100996643 LOC107985824 PWRN1 LOC101927042 EVA1CP2 LOC105372407 FRMD3-AS1 LINC02328 105374959 LINC02323 LOC105370335 LINC02327 LOC101060212 IGF2BP2-AS1 LOC100288637 LOC107985000 105373690 HCG17 RBMY2TP LINC01133 LINC01778 PPP4R1L LOC105378054
MIR9-2HG LOC100510710 LINC00467 LOC101929594 LOC107983974 EIF2S2P1 LOC107986579 LOC105374002 LOC105372809 LOC105369998 LOC105372804 LOC107986537 CORIN-AS1 LOC102723364 LOC105375759 LINC00345 MACROD2-AS1 LOC101929278 LOC101927018 LOC105370834 LOC105375228 LOC101928933 LOC107985568 LINC02484 LOC105371459
LINC01681 LOC107985767 LINC01687 PTPRVP LOC105370449 LOC105374033 LOC105377613 ANKRD17-DT LOC105377612 LOC105374813 LOC105377614 LINC01890 LINC02248 CTC-338M12.4 MIR217HG LOC107987443 LOC107987395 105373283 CHORDC1P4 LINC00301 LOC100130256 LOC105379618 SMG1-DT TUBA1B-AS1 LINC01036
105369762 LOC105375170 LOC102724081 ENPP7P10 BCAR4 LINC03155 LOC105376219 LOC105376634 105377564 LOC105376632 HECW1-IT1 LOC105369896 LOC390877 105369566 LOC107986760 TLE1-DT 644249 105373819 LINC01609 LOC105374898 LINC00501 LOC105372066 LOC105375345 ACTG1P17 LOC107986837
FAM153A-AS1 RPS20P2 GNB4 107984756 LOC105378671 NPEPPSP1 LOC105369958 LOC107986781 LOC105374777 NR3C2-DT LOC101928849 USP12-AS1 LOC102723566 LOC101927914 LINC01902 LOC105375147 HSPA5-DT LOC107987084 LOC105378286 LOC105379252 ANAPC1P6 LOC105372266 LOC105369850 LINC02147 LINC01646
LINC02143 LINC00922 LOC101927421 LINC03020 KMT2CP1 107984277 LOC105377848 LINC01473 LOC105372836 LOC105371754 LOC105376583 LOC105371757 FAM247C LINC00882 INKA2-AS1 CMKLR2-AS PPP3R1-AS1 TPTE2P3 SMG1P5 PRSS43P LINC02220 LOC102723878 107987006 LINC00609 MSANTD5
LINC01558 PLBD1-AS1 CROCCP3 LOC105370538 EVA1CP1 LOC105371753 RMST ZNF793-AS1 LOC107986021 LOC105374026 LOC105371209 GCC2-AS1 LOC105374359 LOC101927845 LINC03159 LOC105378008 LINC00598 LOC105378005 GUSBP14 LOC100652777 FAM85B LOC100422352 LINC03102 LOC105369928 LINC02641
LOC105378573 LINC01839 LINC02884 MRPS30-DT LINC01901 ACTR3-AS1 LOC107984621 ELMO2P1 LOC105370204 LINC02615 WASIR2 SGSM3-AS1 LOC105378789 EMC3-AS1 105375574 LOC105377923 TNFRSF10B-AS1 102724618 107986807 LOC105379297 LOC101927518 LOC105374660 LOC101927511 LOC105371623 LOC107986493
LOC105376246 LINC01426 107985738 DPH5-DT 107984465 AACSP1 LOC107986314 HCG18 LOC101929950 LOC107985141 LOC105371509 KIRREL3-AS4 LOC101929750 RUFY1-AS1 LOC105371097 LOC101928446 PLA2G10 QKILA LOC101927189 LOC105374294 LOC100288379 LOC101060324 LOC105372677 SLC71A3P LOC105375164
LOC100132077 GBA1LP LOC102723596 LOC107987178 LOC107986665 LINC01945 LINC01320 CEP192P1 LOC105379144 LOC100422106 ANAPC1P1 LOC105378476 LOC100507002 LOC105373643 107984919 LOC105374333 MIR3945HG LINC01612 LINC02885 LOC105372358 RGMA-AS1 LOC107986494 LOC105375282 ELOA-AS1 SLC12A9-AS1
FGF7P6 LINC02795 FGF7P3 CCDC18-AS1 SORL1-AS1 LOC107984704 LINC02294 LOC105370163 FAM247D LOC105372211 LINC02580 LINC00871 LINC02161 LOC101927414 LINC03044 LOC105371069 LINC01461 LOC105371064 LOC105377700 LOC105375779 LOC105377706 LOC107984089 LINC01877 LOC107985840 VDAC1
LOC105371799 COL1A2-AS1 LOC105372462 LINC00670 LINC02731 DPH6-DT LOC105379220 LOC101928381 LINC02424 LOC105374114 LOC107984782 LOC105372424 LOC105372745 LOC105370740 105372741 105379880 105374839 ANKRD44-IT1 WASIR1 LOC105376076 105373606 LINC02594 SLC38A4-AS1 MYOCOS LOC101929727
LINC02753 LINC00327 107984575 105371393 LOC105373195 LINC01099 LOC105377858 MRPS31P4 LOC107987440 LOC107987079 MIATNB LOC105374690 LINC01508 100420267 LOC105376335 TEX53 LINC01505 LOC102725048 105371370 LOC101929550 DSCR9 CD300H LOC107986053 LOC105372041 LOC283038
RNF216-IT1 102723963 LOC105374552 LOC105372169 DLEU1 LOC105372160 SAMD3 LOC105373068 LOC107985939 LOC105373069 LOC105372666 ESPNP SPATA3-AS1 LOC105376751 LOC105371874 RPL32P17 LOC105378262 LINC02712 BAGE2 LOC105378209 PIRC43 LOC105371356 TRIM52-AS1 LINC03062 EML4-AS1
MIR3171HG TPTE2P2 LOC105378228 CKBP1 PSPHP1 LOC105370273 LOC105379442 LOC105371105 LOC105370651 LINC02984 LOC105370658 LOC105376454 LOC102723795 LINC02899 LOC101929256 LINC02689 ENPEPP1 ZNF609-AS1 LOC105374513 LOC105373605 107985976 SGO1 C2orf74-AS1 LINC01788 LINC03217
LINC01470 LOC107987109 LINC01471 MACROD2-IT1 LINC01476 RDH10-AS1 PRKAR2B-AS1 LINC02820 LOC107987278 LOC105375879 LOC105374455 LOC105375878 TTC28-AS1 LOC102725082 LOC105369165 LINC01102 107984097 LOC107986422 RBFADN LOC107986284 105370492 105374337 LOC107986002 STX4 ZBTB46-AS1
107984526 CRYBB1 SLC25A51P3 SLC25A51P2 SLC25A51P4 RPS7P4 LOC107986925 ALDH1A3-AS1 EIF2S2P4 FADS2 ADRM1 PEX16 HMGN3P1 105373975 ANTXR1 MBOAT7 PEX10 TAF6L VNN1 VCAN-AS1 ATXN7L3 PAICS NXF3 TRAPPC6A IFNB1
TCEA1P2 MMD TADA1 HMBS SPDYE19P PPIAP25 PPIAP77 PPIAP3 PPIAP2 MGAM2 PARD6G-AS1 ZNF165 CD5L PXMP4 TBC1D8B ARNT DBNDD2 TADA3 NR2F2 ATXN7 AGER ZNF174 ZNF415 CITED1 GBP2
KAT2A FCRL6 PRAMEF30P SLC15A5 PSMD3 LPCAT3 EPAS1 SEC14L1 LEP LOC339975 102723706 VMP1 LIPT2 CYP2A13 NGRN BEX1 CSAD ACKR1 GDF3 DUSP7 EFCAB3 NAGS SLC22A13 KRTAP24-1 MYOC
107984271 FUT2 LOC105447645 PEX12 PITPNM1 ZFY-AS1 ARMCX6 HDAC1 BEX5 ZNF813 CAPRIN1 CYSLTR1 FKBP3 CDK5RAP3 CCDC88C MAGEA9 MAGEA9B RAD21L1 CCAR2 GRHL3 HTR1A RFK SLC25A51 PAICSP1 KMT2A
KIR2DL2 COX7A2L ARHGEF16 PSMD12 EID2 KRT75 FITM2 XYLT2 TEX30 NTN5 KCNMB4 APOL4 UBE2Q1 KIAA2012-AS1 UROD DLST PEX5 VEZF1 LOC105376070 LRRC37A16P TTC22 PLA2G4F ZC3HC1 OR51E2 DCLRE1A
SLC6A8 CSPG4 EFNB1 TCEAL8 PGP ADGRG7 ATG4A ATP5MC1 TCEAL5 UBE2M OGFR FMO4 SHOC2 ACTL10 HYAL2 ZNF703 LYSET HNRNPF SPOP STAT3 STEAP3 STEAP3-AS1 KISS1 ANP32D NUP54
B3GALT5 ODAM LCMT2 DSG1 RBMY2MP U2AF1L4 HSPA12B KIAA1191 IRF9 NXT2 MUSTN1 MGME1 SMAD5 QNG1 ACVR2B MCTS1 107986007 LRRN1 RLIM LINC02868 PABPC4L FOXL1 RDH14 TNNC1 EXOC3L4
TIMM8A NLRP13 COL11A2 DEFB127 CACNG7 OGDH ZNF561 PLPP4 FAM240A METTL15 EXTL3 HPN-AS1 NLGN3 MMP13 GAS1 CFAP107 SNX12 ISOC2 CBY2 PHGR1 SCO2 TENT5D NXF5 DEFB4A CFAP263
PEX3 PWWP3B CACNG6 ISOC1 ZHX3 HASPIN ING5 CROT ATP5MJ ARF1 ZNF280C PRRC2C PNMA8A ZCCHC12 LPAR3 TOR1AIP1 TRPM4 CSK KCNA2 PEX13 IL20 F13A1 TAF5L CPS1 FABP1
RAB3D LL0XNC01-250H12.3 CLUH CENPB OLIG2 HOXC9 CD274 KLF5 TMEM219 OR5L2 ZNF555 KLF2 SQLE GARIN1A PCNT CHST15 DMRTC1B DMRTC1 TSPY13P NCOA4 DNAJB13 ZNF24 107985139 RAB9B C1orf87
OR3A1 DNAJB7 SRPX2 GTF2H5 107986117 TMEM186 PEBP4 BIRC7 ZNF671 ARF4 PDK3 PADI3 F2R RNF138 B4GALT4 CALD1 BCAT2 NXF2 NXF2B ALAS1 ARGFX CNOT4 RBCK1 EVC2 UCN3
ZFP36 SOCS2 ITGA6 TMEM214 AAGAB CHM EED TAF1L SAT1 KLHL32 USP26 ARID1A CCK CEP41 EIF1 ITGB1BP2 DGAT2 BEX2 ECHDC3 OXCT2 WDR4 VN1R1 MPC1L CDCP1 ELOVL5
TAF9B TMEM132C MIR205HG SPIN3 TRAK1 MOXD1 KIF20A DHCR7 ETS2 TBX22 ATPAF1 KDM4D AKAP17A OPN1LW CIBAR1 ABHD6 ROBO4 NFRKB PSMD10 C2CD3 ABHD15 TMEM35B OR7D2 TMEM138 NUCKS1
NEFH NRK ARID4A JAKMIP2-AS1 JAKMIP2 HTR2C NO_CURRENT_204 ATP7B NXPH3 TMEM135 C1QTNF3 RAB40A LALBA MYDGF PIGF MMP15 GP2 TUSC2 RUSC1-AS1 ATG14 LEPROT ZNF326 GANAB PSENEN PHLDA2
ID4 PCLO TNFRSF13C ASPHD1 CAV2 MESP2 PNMA5 DUOXA1 RIC3 ZMYM3 CD82 UBALD2 TCEAL7 FBXO11 WNT5B SIAE OR52N5 NEXMIF RBM4B ZSCAN29 NFE4 LORICRIN KDM1A COL26A1 MYOZ2
HSPA14 OR6C75 ARMCX2 WSCD1 ST3GAL6 KIAA2012 TOM1L2 LRRC36 CYP26C1 RBFOX2 SLC24A4 USP22 RPS6KL1 DRC11L CCDC15 KRTAP26-1 ARL13A PEX6 SELENOK DMWD RAB39B ZBTB46 FAM53A H3C7 FBXL2
ARHGEF39 GPAT4 INHBE GSG1 OR2V1 ZNF793 NYNRIN ZBTB40 ALS2CL INKA2 ARPP21 LAMC2 SGSM3 FAM120C PDZRN3 GOT1L1 OR2H1 ROCK2 PRAME GNRH2 MAGEE1 ABRA PTPN21 NRIP3 KLK9
PRSS8 UBE4A CDX2 RAX CRPPA SLC25A23 ZNF32-AS1 ZNF32-AS3 ZNF32 SMG8 MORN4 CEBPB-AS1 CEBPB HAPLN1 SOX6 PCDHB12 TDP1 RAB3B MOK PCGF5 PNPLA1 MAGEA12 CSAG4 TMEM139-AS1 ZNF197
SPMIP7 FOXK2 P4HTM SLC1A6 ABCD3 OR2G2 CDX4 NO_CURRENT_97 P2RY4 TPPP3 CEACAM1 FAM3D NSUN2 TTC39C USP12 FAM133A BAK1 THAP4 ETV5 SUPT7L FAM78B POMZP3 LINC03009 RSPH6A RDH11
MYOG LIPE TDRD12 OR5T1 VSTM5 SDK2 GNB1 KLF16 H3P4 WNT7A LOC100130331 ZP4 PIGV CD3G LY6G5B PSMD13 APIP YWHAB LRPPRC CELA3A ACAA2 AP3S2 CALHM4 CPT1B NUPR2
MLLT10 PPP6C RTL5 ITGA6-AS1 INTS6 AR MYT1L SKAP1 TLCD3B S100P VSX2 MGAT4C SLC25A4 PRPS2 HNRNPUL1 DKK4 TMEM41B TATDN3 RAB40AL MAGT1 DAAM1 NUPR1 COX14 USP16 COL6A6
EPCAM ZER1 ABCD1 APOD BPIFC LARP4B ZNF205 PHF20 GLS ADK PDZD2 RILP PGCKA1 GLA ANKRD36 GNAI1 GPD1L RFPL2 SDHA AVIL ESX1 PRADC1 PPFIA1 DISC1 TRDN
UGP2 EEF1A2 XG MMP25 ALK SLC10A7 BNIPL RHBDL2 EIF4ENIF1 ELAVL2 FUT2BP TRMT2B FLOT1 GALNS PHF10 PCDHAC2 TGIF2LY CLGN TGIF2LX KLHL38 ZNF582 FOXE1 PCCA ABCC4 PCDHB13
NKIRAS2 NUP62 IL11 PPP1R9B PDIA3 SLC12A8 SNRPA CC2D1A SHPK ANGPTL8 GNPTG PPIG PHKG2 VPS13C LRRTM4 CEP20 CACNA1C COL4A5 TMEM132A ZNF540 ORAI2 WDR17 CACNB4 SLC17A9 PTPRT
TRIM6-TRIM34 SNHG28 MPHOSPH9 KRTAP19-3 RSRC2 SLCO1B3 EPG5 TMX4 TTC28 KDM5C MAGEA2 MAGEA2B TRIM6 NFX1 ZNF341 MPND AKAP4 TRIM5 GPR25 NCAPH2 SMARCC1 NLRP5 TMSB15B OSBPL11 IGF2R
MYSM1 PPP5C ARHGEF26 C19orf48P LRCH3 HSD17B11 PSMC6 PEX14 ALKBH1 DOCK6 RFLNA RETREG3 SLC26A5 PPOX CLDN2 NBEAL2 CLEC4D ARL4C MUC12 CTPS2 MYL9 CREG1 SETD2 ANGEL1 ASXL1
CHKB-CPT1B ASB13 HSFY2 HSFY1 VCX3A LGALS7B MAPK1 PCDHAC1 TUSC3 C1QTNF3-AMACR KRABD1 VPS35 TSPY15P CXorf49 CXorf49B RBKS SLC25A53 FBXL13 SHANK2 TXNRD1 ZNF705G KAT2B POTED DNASE1L1 ZNF804A
PEAK3 PDGFD ANKMY1 CACFD1 CBLL1 PPP2R3A ARHGEF4 CREB3L2 CELA3B PDE12 IQGAP2 IL1RAPL2 PDE1A NF2 DEFB4B RPH3A VCX3B EPHA1-AS1 MIA-RAB4B PTPN14 IDH3G LOC107984406 APOO CCDC125 DLGAP4-AS1
LIPE-AS1 IL4I1 PPP5D1P LOC100288966 NECAB3 ZNF471 ACADL CT45A2 CT45A8 CT45A9 POTEH KRT10-AS1 CCDC89 FAM204A RGS12 MAN1A2 CT45A3 LOC105372772 KHK SAXO2 SPRR2G CDH13 TBX10 LOC107985675 TMEM98
CT45A1 POTEB3 TFE3 CPNE8 TSPY10 TSPY4 TSPY3 TSPY8 PRH1-TAS2R14 MAP2K4 TSPY2 MICAL2 TWSG1 TANC1 PRH1-PRR4 KRTAP6-1 HCG21 MUCL3 TBC1D3 UGT1A8 UGT1A USP17L8 UGT1A10 TBC1D3L TBC1D3D
LOC100420852 PDXDC1 POLR2J3 PLA2G10EP TBC1D3P1-DHX40P1 102724985 FAM66D TBC1D3H UGT1A4 ANXA8 TBC1D3B FAM86KP LOC402329 USP17L7 UGT1A9 UGT1A6 UGT1A7 USP17L4 TBC1D3G PPIAL4E UGT1A5 USP17L10 FAM66E USP17L12 USP17L21
USP17L1 AGAP13P USP17L13 FAM66B NBPF11 USP17L2 USP17L25 USP17L24 USP17L27 USP17L26 USP17L29 USP17L28 USP17L5 USP17L30 HSD17B8 USP17L16P USP17L3 USP17L17 USP17L9P MFSD11 UGT1A3 USP17L6P MYCT1 USP17L20 LOC100421094
MTA3 USP17L14P LOC392187 SPDYE2 SPDYE6 SPDYE2B HOXC4 USP17L19 SEC22B4P KRTAP19-8 USP17L15 FAM66A USP17L18 USP17L11 C1QTNF9 USP17L22 ANKRD20A1 PPIAL4C PPIAL4H ANKRD20A2P CHURC1-FNTB FOXD4L5 MSANTD3-TMEFF1 MIGA2 SIDT2
EGFL7 LRP8 FOXD4L3 FOXD4L6 MYB SERF2-C15ORF63 GTF2H2C OR4F1P GIGYF2 PEDS1-UBE2V1 LRRC37A2 RNF103-CHMP3 LOC101927506 LRTOMT CENPT PUS3 HYLS1 SNW1 C9 GLT8D2 H2AZ2 FOXD4L1 PPIAL4A GTF2H2 TBCCD1
SPDYE16 OR4F2P RAET1E-AS1 FAM25G FAM25C COMMD5 OR4F21 PLGLB2 PLGLB1 ARHGAP8 MAX GOLGA6L19 GOLGA6L10 PRSS37 CRYBB3 ZDHHC12 DPEP2 TRIM39-RPP21 WDR55 LONP1 GINS4 RNPC3 OR4F5 OR4F7P NOP10
TXNDC12 TRERF1 PSMA8 HOXC5 RTEL1-TNFRSF6B PTPRJ GOLGA6L9 CSE1L AP3D1 PLPP7 AK6 FAM178B OR4F28P GTF3C1 FAM157B PIRT RPF2 NSMAF MED18 CDCA7L PUM2 DCANP1 TEC POP1 GNL3L
CLDND2 NRBF2 IL23R SERAC1 OLR1 CAPNS1 GGPS1 RFT1 MRPS12 ZNF735 OR4B1 RNF186 LOC202319 AHSA1 EYA2 DDX4 SNAPIN MFSD6 OR4F3 OR4F16 OR4F29 FAHD2A ODR4 WDR82 CCDC73
RAD51C STN1 LIG4 GAMT RIDA CPSF1 SCLY DEFB113 CSNK2A1 SLC31A1 TMEM242 SAP18 HDAC3 ENC1 FAM110A YEATS4 PPP1R37 PEDS1 EIF4B KRT16 BCAR3 EWSR1 SEM1 BOD1L2 DTL
EPC1 SRGAP2B POLR1H MCRS1 RNASEK DEFB112 RIOK1 AKIP1 SRP72 ZSCAN12 DHPS CDC42 GOSR2 SPSB4 UXT EMC10 SFMBT2 H2BC21 NCS1 SRP19 ASAH2 COMTD1 DNPEP RNF223 LSG1
ATG2A ACTR5 TIPARP KDM6B DLG5 NYAP1 C2orf76 CIMAP1B NAPG LOC649352 RNGTT PPIL1 CRYL1 MTMR9 SH3RF1 EIF2B4 RNF25 FAM32A RPP30 HIBCH WLS CDH22 TMEM254 SIX5 IFI6
KRTAP17-1 TIPE1 POLE4 LOC105374809 RABGGTB YARS1 CHMP4B G3BP1 GGT6 TK2 ERCC2 GABRA5 SLC5A5 RPL21 USF3 LTO1 SART3 STIL CCHCR1 THOC3 ALDOA ATRIP SNED1 ZCRB1 C4orf17
INPP1 OR1D5 TOMM70 ZNRF4 NUBP1 TBL3 ECD CSTF3 PSMD5 NEK6 JRK OXER1 IL1B PHGDH NOL8 OVOL2 UBE2J1 MMP24 CARS1 SRSF1 PPP1R7 GTPBP4 BAG1 NAT10 H4C9
POP5 TSC22D2 RPA3 CIAO3 RPL36AL RAB13 PIPOX SYT15 GALP CAMLG CTSL TTC1 SLC37A3 SLC19A1 RELA SNRPG GGCT NUCLEOLIN VWA1 NAA20 GINS1 FBXO3 BTBD7 MSLN VPS28
HVCN1 DDX49 TPI1 GOLGA2 ITPR1 CREB3 SFN PDCD1LG2 CPSF4 IBA57 KCNK10 ATP1A1 SPNS2 OSGEP LBH NUP214 APOL6 CALCOCO1 IST1 CHMP6 KIF1C NRAS FASN YRDC SDE2
PGR HLA-DOA DDX54 OR51I1 OR7G2 EXOSC9 IFITM1 ZNHIT3 HNRNPA2B1 MESD UCKL1 EIF2S1 BCAM SFTA3 SLC2A6 CYP11A1 ZFP57 NOB1 HPCAL1 RMP64 TAF5 TTC32 OR5M8 SLC25A10 KIF23
WDR53 ENO1 EZH2 OR51S1 HBB WRAP53 RNF182 SH2D3A CHMP3 ASIC3 SURF6 NKAIN1 PLGLA UBE2G2 FOXM1 ZNF689 SEC23IP ZC3H8 HSPB7 KTI12 NFE2L3 RCAN3 CASKIN2 TELO2 EXOSC7
PRMT1 INSYN1 ABO GUK1 SLC18A3 ACTL9 RAB3A PLCB3 METTL17 RAB18 STARD7 SYVN1 CPA3 LRRC52 LRRC52-AS1 RPP14 VAPA NAPA HEATR1 C12orf56 MCMBP ARPC3 PKIG CLCNKA LGI3
ESCO2 GPR45 FARSA MED21 SKP2 GPN1 GINS3 LYVE1 PBX4 GPER1 TAAR8 MMADHC PKP2 COL8A1 RPL7 RPL7A UBD PSMB7 TFAP2E GTF2H4 CHTF18 PTPRU BPIFB6 HYPK MRPL13
FIS1 SNRNP40 SLC33A2 KDM5A RNF217 DDX10 SFT2D3 LCE3C GMPS FBL CPSF2 ARHGEF6 TMED3 HOXB8 ZNF185 TMPRSS4 MTSS2 MCM2 TNFRSF25 PMPCA SPC24 EIF3B C19orf53 ADIG DPAGT1
MNAT1 ZNF574 TLN1 ZRSR2 BTG1 ATP5PD NAE1 CENPA METAP1 CLEC3A ARL8B CCDC71L CTB-30L5.1 RAET1G TRAF6 INO80C RPL23A MAP1LC3C TMEM50A ZSCAN31 SCGB3A1 ANKRD34C CXXC4 CXXC4-AS1 HNRNPC
ACTRT2 EIF3E FBXW2 CLSPN SLC67A1 FNTB SLC25A11 107984485 GC AASDH N4BP3 SP3 CTU1 SPINT3 POLR3K GTF3C4 BANP MRTO4 COG3 UROC1 PF4V1 YKT6 SBDS RFC4 GORASP2
FAM170B FAM170B-AS1 RFC5 SEPSECS H2BC3 MAK16 WDHD1 SUPT16H AURKB GJA9 RRAGC-DT KCNK4 TMEM53 HOXB9 POMP TMEM263 TRAPPC4 DEK PPP1R17 FPR1 POGLUT1 ERLN SPCS3 NUF2 GAPDH
CDC42P6 GBA3 HCN3 EPS8L2 RCC1 SEPHS2 DHX37 CD7 ELOCP2 SMC1A NPPA PFDN6 N4BP1 PCARE SCUBE3-AS1 SCUBE3 ARID2 TM9SF3 NHLRC2 UBE2N DUT SLC22A11 RANGAP1 TSR2 CTU2
RAB14 THAP11 ZNF883 DHFRP1 NAP1L4 SAMD13 ELOC VPS52 RNF166 MOCS3 LCAT PA2G4 NOC4L DBX1 AIFM2 GTF2H3 TIMM10 TUBD1 GEMIN6 BBIP1 PRC1-AS1 PRC1 C8orf33 CCT7 IGFLR1
TRMT112 UGT2B11-AS1 UGT2B11 STRAP LMOD2 ASAH2B LIF GET3 P2RX3 NUDCD3 C9orf78 ZFAND2A DICER1 NTS CTBP2 NUBP2 TRAPPC1 RPS18 EIF5AP4 EIF5AL1 SLC39A1 KPNA5 MRPL46 RER1 CTC1
UBE2I VPS25 COMMD2 ELOF1 BORA LOC653503 TAFA4 ERVW-1 ATAT1 AOC3 EEFSEC NGLY1 KLHDC3 RPLP0 ENAM ABCE1 PARP11 CMTR1 NELFCD ELP6 LSM11 UGT2B25P PCDHB9 NOC2L TAF1C
CRYGD PLEKHM1 RAB33B SNF8 HSPD1 RTP4 DRAP1 NUDT21 ELOVL1 CIAO1 SLC17A2 NRBP1 PRMT5 CYB5B CDO1 ZC3H13 PSMG3 HUS1 RXFP1 PSMB3 107984502 DHX16 GPX4 ELOB HSPE1P2
RPS16 KLHL24 MT1P1 XRCC6 RPS28P7 DNM2 XRCC3 CENATAC AGGF1 HSPA9 COPS6 LOC101928525 PARP16 ILF3 COMMD4 SNX14 LOC100129492 NOP14 ALG1 WDR18 CTDNEP1 LOC728554 DNAAF11 FNTA ELP1
ASH2L CRCP EXOSC2 GLB1L 105374806 105375356 LOC389473 GEMIN4 RPS23P8 LOC729217 IFITM3P4 RPS3AP43 LOC101927966 RPS3AP21 LINC00937 LOC105373766 FZR1 LOC102724948 NDUFAF2P1 NRBF2P4 HMGA1P3 SNRNP25 GNG5P3 UBE2L5 XPOT
NDUFB3P3 TMEM14DP RPL23AP19 SEPTIN7 VAMP7 LOC105376176 MYL12AP1 GOLGA8CP CHCHD2P8 DPH3 BBIP1P1 LOC107985256 UBTFL7 CDC42P1 HSCB YWHAZP4 TRMT5 YBX1P1 LOC391322 SLC26A8-AS1 OTUD4P1 PGBD3P2 PGBD3P4 EIF4BP7
